# BRD-K12184916_NVP-BEZ235_HCC515_24_h_0.04_um

Organism: Homo sapiens
Source: Harmonizome dataset LINCS L1000 CMAP Signatures of Differentially Expressed Genes for Small Molecules
Set type: small molecule perturbation
Association: gene-small molecule associations by differential expression of gene following small molecule perturbation
Measurement: gene expression by L1000 assay

Increased expression (89):
- SLC16A6 (solute carrier family 16 member 6)
- CTSB (cathepsin B)
- PIK3IP1 (phosphoinositide-3-kinase interacting protein 1)
- NEAT1 (nuclear paraspeckle assembly transcript 1)
- CAMLG (calcium modulating ligand)
- SAT1 (spermidine/spermine N1-acetyltransferase 1)
- RPL38 (ribosomal protein L38)
- R3HDM2 (R3H domain containing 2)
- RGS10 (regulator of G protein signaling 10)
- VAT1 (vesicle amine transport 1)
- SLC7A11 (solute carrier family 7 member 11)
- KLF6 (KLF transcription factor 6)
- SERPINF1 (serpin family F member 1)
- SULT1C2 (sulfotransferase family 1C member 2)
- MYOF (myoferlin)
- GPER1 (G protein-coupled estrogen receptor 1)
- COBL (cordon-bleu WH2 repeat protein)
- GRN (granulin precursor)
- COL11A1 (collagen type XI alpha 1 chain)
- MAN1A1 (mannosidase alpha class 1A member 1)
- ARMCX1 (armadillo repeat containing X-linked 1)
- CRABP2 (cellular retinoic acid binding protein 2)
- TP53I3 (tumor protein p53 inducible protein 3)
- CRIP1 (cysteine rich protein 1)
- N4BP2L2 (NEDD4 binding protein 2 like 2)
- RHOF (ras homolog family member F, filopodia associated)
- TRAPPC6A (trafficking protein particle complex subunit 6A)
- NID2 (nidogen 2)
- IGBP1 (immunoglobulin binding protein 1)
- N4BP2L1 (NEDD4 binding protein 2 like 1)
- CLIC3 (CLIC family member 3)
- NFE2L1 (NFE2 like bZIP transcription factor 1)
- SULT1A1 (sulfotransferase family 1A member 1)
- ZNF185 (zinc finger protein 185 with LIM domain)
- RAP1GAP (RAP1 GTPase activating protein)
- ORAI3 (ORAI calcium release-activated calcium modulator 3)
- ANKRD36B (ankyrin repeat domain 36B)
- OGA (O-GlcNAcase)
- WDR45 (WD repeat domain 45)
- LETMD1 (LETM1 domain containing 1)
- LAMP2 (lysosome associated membrane protein 2)
- H2AC25 (H2A clustered histone 25)
- LINC00342 (long independently transcribed non-coding RNA 342)
- AKAP13 (A-kinase anchoring protein 13)
- TSC22D3 (TSC22 domain family member 3)
- CSNK2A2 (casein kinase 2 alpha 2)
- LAMB2 (laminin subunit beta 2)
- FXR1 (FMR1 autosomal homolog 1)
- DEPTOR (DEP domain containing MTOR interacting protein)
- 1060P11.3
- SPATA20 (spermatogenesis associated 20)
- SPSB3 (splA/ryanodine receptor domain and SOCS box containing 3)
- PLXND1 (plexin D1)
- HBP1 (HMG-box transcription factor 1)
- SCNN1A (sodium channel epithelial 1 subunit alpha)
- TPP1 (tripeptidyl peptidase 1)
- SQOR (sulfide quinone oxidoreductase)
- THBS3 (thrombospondin 3)
- HTATIP2 (HIV-1 Tat interactive protein 2)
- MINDY1 (MINDY lysine 48 deubiquitinase 1)
- EIF4B (eukaryotic translation initiation factor 4B)
- C6orf62 (chromosome 6 open reading frame 62)
- KIZ (kizuna centrosomal protein)
- LTBP2 (latent transforming growth factor beta binding protein 2)
- CDIPT (CDP-diacylglycerol--inositol 3-phosphatidyltransferase)
- SNHG32 (small nucleolar RNA host gene 32)
- RB1CC1 (RB1 inducible coiled-coil 1)
- PNRC1 (proline rich nuclear receptor coactivator 1)
- H2AC6 (H2A clustered histone 6)
- MAP2K5 (mitogen-activated protein kinase kinase 5)
- IDS (iduronate 2-sulfatase)
- MME (membrane metalloendopeptidase)
- ISG20 (interferon stimulated exonuclease gene 20)
- DMXL1 (Dmx like 1)
- SH3TC1 (SH3 domain and tetratricopeptide repeats 1)
- CCNG2 (cyclin G2)
- PSAP (prosaposin)
- TCTA (T cell leukemia translocation altered)
- GLUL (glutamate-ammonia ligase)
- KLHL24 (kelch like family member 24)
- CITED2 (Cbp/p300 interacting transactivator with ED-rich tail 2)
- YPEL5 (yippee like 5)
- TYMP (thymidine phosphorylase)
- CDK19 (cyclin dependent kinase 19)
- BTG1 (BTG anti-proliferation factor 1)
- AHNAK (AHNAK nucleoprotein)
- KYNU (kynureninase)
- HEBP1 (heme binding protein 1)
- ATF4 (activating transcription factor 4)

Decreased expression (87):
- AQP3 (aquaporin 3 (Gill blood group))
- ARHGDIB (Rho GDP dissociation inhibitor beta)
- ATAD2 (ATPase family AAA domain containing 2)
- CCL2 (C-C motif chemokine ligand 2)
- CCL20 (C-C motif chemokine ligand 20)
- CCNA2 (cyclin A2)
- CCND2 (cyclin D2)
- CCNE2 (cyclin E2)
- CDC25A (cell division cycle 25A)
- CDC6 (cell division cycle 6)
- CDC7 (cell division cycle 7)
- CDH2 (cadherin 2)
- CDK1 (cyclin dependent kinase 1)
- CEACAM1 (CEA cell adhesion molecule 1)
- CEACAM6 (CEA cell adhesion molecule 6)
- CENPU (centromere protein U)
- COQ2 (coenzyme Q2, polyprenyltransferase)
- CP (ceruloplasmin)
- CSE1L (chromosome segregation 1 like)
- CSRP2 (cysteine and glycine rich protein 2)
- CXCL1 (C-X-C motif chemokine ligand 1)
- CXCL14 (C-X-C motif chemokine ligand 14)
- DDIT4 (DNA damage inducible transcript 4)
- DLD (dihydrolipoamide dehydrogenase)
- DTL (denticleless E3 ubiquitin protein ligase adapter)
- FABP5 (fatty acid binding protein 5)
- FABP7 (fatty acid binding protein 7)
- FANCI (FA complementation group I)
- FEN1 (flap structure-specific endonuclease 1)
- GINS1 (GINS complex subunit 1)
- GINS2 (GINS complex subunit 2)
- GINS4 (GINS complex subunit 4)
- GNAS (GNAS complex locus)
- HNRNPAB (heterogeneous nuclear ribonucleoprotein A/B)
- ICMT (isoprenylcysteine carboxyl methyltransferase)
- IFRD2 (interferon related developmental regulator 2)
- IGFBP3 (insulin like growth factor binding protein 3)
- IGL (immunoglobulin lambda locus)
- ITM2A (integral membrane protein 2A)
- KIAA0485
- KIF20A (kinesin family member 20A)
- KPNA2 (karyopherin subunit alpha 2)
- LIMCH1 (LIM and calponin homology domains 1)
- LMNB1 (lamin B1)
- LSM5 (LSM5 homolog, U6 small nuclear RNA and mRNA degradation associated)
- LUM (lumican)
- MCM10 (minichromosome maintenance 10 replication initiation factor)
- MCM3 (minichromosome maintenance complex component 3)
- MCM4 (minichromosome maintenance complex component 4)
- MELK (maternal embryonic leucine zipper kinase)
- MFAP4 (microfibril associated protein 4)
- MYBL2 (MYB proto-oncogene like 2)
- NAA15 (N-alpha-acetyltransferase 15, NatA auxiliary subunit)
- NCAPH (non-SMC condensin I complex subunit H)
- NETO2 (neuropilin and tolloid like 2)
- NUDT15 (nudix hydrolase 15)
- PLAC8 (placenta associated 8)
- PLOD2 (procollagen-lysine,2-oxoglutarate 5-dioxygenase 2)
- PNMA2 (PNMA family member 2)
- POLD2 (DNA polymerase delta 2, accessory subunit)
- PPIF (peptidylprolyl isomerase F)
- PRDX2 (peroxiredoxin 2)
- PRMT1 (protein arginine methyltransferase 1)
- PRPS1 (phosphoribosyl pyrophosphate synthetase 1)
- RCAN1 (regulator of calcineurin 1)
- RFC2 (replication factor C subunit 2)
- RFC3 (replication factor C subunit 3)
- RFC4 (replication factor C subunit 4)
- RGS2 (regulator of G protein signaling 2)
- S100A2 (S100 calcium binding protein A2)
- SHCBP1 (SHC binding and spindle associated 1)
- SRM (spermidine synthase)
- SRSF7 (serine and arginine rich splicing factor 7)
- TFRC (transferrin receptor)
- TIMELESS (timeless circadian regulator)
- TK1 (thymidine kinase 1)
- TLR4 (toll like receptor 4)
- TMEM45A (transmembrane protein 45A)
- TMPO (thymopoietin)
- TMX1 (thioredoxin related transmembrane protein 1)
- TNC (tenascin C)
- TRIP13 (thyroid hormone receptor interactor 13)
- TUBG1 (tubulin gamma 1)
- USP7 (ubiquitin specific peptidase 7)
- VRK1 (VRK serine/threonine kinase 1)
- ZWILCH (zwilch kinetochore protein)
- ZWINT (ZW10 interacting kinetochore protein)
